# mafenide-2287

Organism: Homo sapiens
Source: Harmonizome dataset CMAP Signatures of Differentially Expressed Genes for Small Molecules
Set type: small molecule perturbation
Association: gene-small molecule associations by differential expression of gene following small molecule perturbation
Measurement: gene expression by microarray

Increased expression (100):
GLIPR1, RFPL3, CACNB1, RHBG, NUDCD3, PLEKHF1, MAP4, STX2, SLC67A1-AS, SSX3, PER2, BIN1, TNFRSF11B, ZNF589, CDC42EP1, SKIL, IL11, HLF, MYL10, IQGAP1, TFAP2A, ATP6V0A2, DSC3, ACE2, SPINK1,
CUL7, HAPLN1, HEMK1, ACP3, TBCD, BUB1, ALPG, AQP3, TBX3, MAOA, LRRFIP1, H1-3, HIPK2, SPINK5, CLSPN, POFUT1, MAPK7, LRRC17, IL6ST, ACRV1, PACS1, MTHFR, BTN2A3P, SYNJ2, NNAT,
BRME1, BAIAP3, FBXW10B, ADAM22, TEX15, SLC16A4, ADAM20, OSBPL10, PCM1, DTX2, CYP2B7P, PODNL1, ADCK2, N4BP1, ZNF695, NBL1, DUX1, LGALS8, CYP2A6, RAB6A, TRIM38, SFRP4, ZFP36L1, GSTT4, ARHGAP35,
NPC1, DYNC1LI2, FAIM2, FLRT2, PCDH12, SLC10A1, TNFAIP3, HBB, TBXA2R, TNFRSF13B, CYLC1, NCAM1, ARPIN, TP53I11, TASL, HERC4, NR3C1, MYH14, ACBD4, ATG10, MED18, DCN, ECE1, CHST4, CPED1

Decreased expression (97):
- ACSF2 (acyl-CoA synthetase family member 2)
- ACSL4 (acyl-CoA synthetase long chain family member 4)
- AHSP (alpha hemoglobin stabilizing protein)
- ALPK1 (alpha kinase 1)
- APOD (apolipoprotein D)
- APOLD1 (apolipoprotein L domain containing 1)
- ARHGEF38 (Rho guanine nucleotide exchange factor 38)
- BMP15 (bone morphogenetic protein 15)
- CACNA2D2 (calcium voltage-gated channel auxiliary subunit alpha2delta 2)
- CAMK4 (calcium/calmodulin dependent protein kinase IV)
- CBL (Cbl proto-oncogene)
- CCDC121 (coiled-coil domain containing 121)
- CD34 (CD34 molecule)
- CD80 (CD80 molecule)
- CD82 (CD82 molecule)
- CDK18 (cyclin dependent kinase 18)
- CHAC1 (ChaC glutathione specific gamma-glutamylcyclotransferase 1)
- CILP (cartilage intermediate layer protein)
- CLDN1 (claudin 1)
- EFNA3 (ephrin A3)
- ERCC6 (ERCC excision repair 6, chromatin remodeling factor)
- FANCC (FA complementation group C)
- FBXL7 (F-box and leucine rich repeat protein 7)
- FBXW7 (F-box and WD repeat domain containing 7)
- FEM1C (fem-1 homolog C)
- FKBP10 (FKBP prolyl isomerase 10)
- GBP2 (guanylate binding protein 2)
- GCNT1 (glucosaminyl (N-acetyl) transferase 1)
- GEMIN8 (gem nuclear organelle associated protein 8)
- GNG13 (G protein subunit gamma 13)
- H1-0 (H1.0 linker histone)
- HERC3 (HECT and RLD domain containing E3 ubiquitin protein ligase 3)
- HERC5 (HECT and RLD domain containing E3 ubiquitin protein ligase 5)
- IDI2-AS1 (IDI2 antisense RNA 1)
- IFI35 (interferon induced protein 35)
- INKA2 (inka box actin regulator 2)
- KCNMB3 (potassium calcium-activated channel subfamily M regulatory beta subunit 3)
- KIR2DS1 (killer cell immunoglobulin like receptor, two Ig domains and short cytoplasmic tail 1)
- KLHL28 (kelch like family member 28)
- KLRG1 (killer cell lectin like receptor G1)
- KREMEN2 (kringle containing transmembrane protein 2)
- LAMB3 (laminin subunit beta 3)
- LZTS3 (leucine zipper tumor suppressor family member 3)
- MAPK10 (mitogen-activated protein kinase 10)
- MYF5 (myogenic factor 5)
- N4BP3 (NEDD4 binding protein 3)
- NPIPB15 (nuclear pore complex interacting protein family member B15)
- NPM3 (nucleophosmin/nucleoplasmin 3)
- NXPH4 (neurexophilin 4)
- ODF2 (outer dense fiber of sperm tails 2)
- PCDHB8 (protocadherin beta 8)
- PEX26 (peroxisomal biogenesis factor 26)
- PIM2 (Pim-2 proto-oncogene, serine/threonine kinase)
- PITPNM1 (phosphatidylinositol transfer protein membrane associated 1)
- PLEKHS1 (pleckstrin homology domain containing S1)
- POMT2 (protein O-mannosyltransferase 2)
- PPP2R5B (protein phosphatase 2 regulatory subunit B'beta)
- PRDM16 (PR/SET domain 16)
- PTPRU (protein tyrosine phosphatase receptor type U)
- PYHIN1 (pyrin and HIN domain family member 1)
- RASSF2 (Ras association domain family member 2)
- RFPL1S (RFPL1 antisense RNA 1)
- RNASE2 (ribonuclease A family member 2)
- RNF121 (ring finger protein 121)
- RNF19A (ring finger protein 19A, RBR E3 ubiquitin protein ligase)
- RNPEPL1 (arginyl aminopeptidase like 1)
- SAYSD1 (SAYSVFN motif domain containing 1)
- SECTM1 (secreted and transmembrane 1)
- SEMA4A (semaphorin 4A)
- SENP7 (SUMO specific peptidase 7)
- SH3TC1 (SH3 domain and tetratricopeptide repeats 1)
- SLC17A2 (solute carrier family 17 member 2)
- SLC30A3 (solute carrier family 30 member 3)
- SPTBN2 (spectrin beta, non-erythrocytic 2)
- STEAP1 (STEAP family member 1)
- STK16 (serine/threonine kinase 16)
- TAF15 (TATA-box binding protein associated factor 15)
- TBC1D2 (TBC1 domain family member 2)
- TCP10L3 (t-complex 10 like 3 (pseudogene))
- TFAP4 (transcription factor AP-4)
- THRAP3 (thyroid hormone receptor associated protein 3)
- TIGD6 (tigger transposable element derived 6)
- TPK1 (thiamin pyrophosphokinase 1)
- TRMT44 (tRNA methyltransferase 44 homolog)
- TSC22D4 (TSC22 domain family member 4)
- TSPAN1 (tetraspanin 1)
- USB1 (U6 snRNA biogenesis phosphodiesterase 1)
- WDR33 (WD repeat domain 33)
- WLS (Wnt ligand secretion mediator)
- XK (X-linked Kx blood group antigen, Kell and VPS13A binding protein)
- YIF1B (Yip1 interacting factor homolog B, membrane trafficking protein)
- YY2 (YY2 transcription factor)
- ZFHX3 (zinc finger homeobox 3)
- ZFP37 (ZFP37 zinc finger protein)
- ZNF205 (zinc finger protein 205)
- ZNF532 (zinc finger protein 532)
- ZNF76 (zinc finger protein 76)
